MAPK1 knockdown 96h HEPG2
Homo sapiens, Enrichr library L1000 Kinase and GPCR Perturbations

Set type: genes differentially expressed after knockdown, knockout, mutation or overexpression of the named gene
Resource: https://clue.io/

Up-regulated or higher (300):
ABCB11, ACAN, ACHE, ACSM1, ADAMTS3, ADAMTSL4, ADCY1, ADRA2C, AFF2, AGAP2, ALKBH4, ALLC, ALOXE3, AMACR, AMBRA1, ANGEL2, ANKLE2, ARMC8, ASMTL-AS1, BAIAP2, BLZF1, BORCS6, BTN2A1, BTN2A2, CACNA1B,
CADM4, CAMK2B, CCDC106, CDK13, CDK5R1, CDK5R2, CDK8, CELF1, CEP152, CEP250, CILK1, CLDN14, CLPX, CLSTN3, CMKLR2, CNOT2, CNR1, CPS1-IT1, CSNK1E, CTDP1, CTIF, CUX1, CYP2R1, CYTH3, DCAKD,
DDAH2, DHRS7, DIP2C, DLG4, DLGAP4, DTNB, DYRK1A, E2F1, EDRF1, EEA1, EIF4ENIF1, ETV3, EVX1, EWSR1, EXO5, EXTL1, EZH1, FAAH, FAM182A, FAM182B, FAM193B, FAM204A, FAM224A, FBXO46, FETUB,
FLG, FN3K, FOXN2, FOXP3, FUZ, FZR1, GDF5, GEMIN7, GLRA2, GNL3LP1, GPR22, GPR45, GRAP2, GRM1, GSN-AS1, H2AC15, H2BC11, H3-4, H3C1, HCG4, HCRTR1, HDHD3, HOXC13, HPS4, HRH2,
HS3ST3B1, HTR5A, HTT, HUS1, IDH3G, IFNA6, IKZF1, IL11, IL36RN, IMPG1, INO80D, INTS15, IRS4, ITGB1, KCNA4, KCNJ4, KCNS1, KDM3B, KLHL29, KRT35, KRT85, KRT8P12, KRTAP1-1, LARGE1, LCOR,
LINC00260, LMTK2, LNPEP, LOC100130331, LOC157562, LOC257152, LOC441204, LTB4R2, LZTS1, MAGIX, MAML1, MAMLD1, MAP3K13, MAP3K9, MECP2, MED27, METTL2B, MLL4, MMP26, MPP3, MRPL16, MTHFSD, MYEF2, N4BP2L2-IT2, NEURL1,
NEUROG1, NPAS1, NUDT18, NUP50, OGA, OPA3, OPN1SW, OR3A2, OSGIN1, PAK1, PAX4, PCDHA2, PCDHB11, PCDHB12, PCDHB13, PDIA2, PFKFB4, PHF20, PHF24, PISD, PKD2L2, PLD1, POGLUT2, POLDIP3, POLG,
POU2F1, POU2F2, PPARA, PPFIA2, PPIA, PPP1R10, PPP2R5B, PRCC, PRDM13, PRKAB2, PRKN, PRPF19, PRRC2B, PSORS1C2, PTPRR, PURG, RAB11FIP2, RAB3A, RAB7A, RACK1, RANBP10, RBM26, RBM48, RBPJL, RCVRN,
RDH8, RGS7, RUFY3, RUNX2, RWDD3, SAFB, SCT, SFRP5, SGCB, SIAH1, SIGLEC8, SIKE1, SIX5, SLC25A14, SLC6A2, SLC9A7, SMG7, SMIM14, SMURF1, SPTBN2, SRRT, SRSF11, SRSF5, ST3GAL2, ST3GAL4,
ST7, STAG3L1, STAM2, STK3, SUGP1, SUPT7L, SUV39H2, TAF11, TAF13, TAOK2, TCAF1, TCHH, TCP11L1, TEDAR, TLR6, TMOD2, TNFSF11, TNRC6B, TNXB, TP53AIP1, TPR, TRAF2, TRGV5, TRIM52, TSC1,
TSHZ2, TTC38, TUBA8, TUBBP5, TUBGCP5, UBAP2L, UBC, UCP3, ULBP1, UNC5C, VPS50, VPS53, WHR1, WNT2B, XIAP, XRCC1, XYLB, ZBED4, ZBTB7A, ZBTB7C, ZCWPW1, ZFP2, ZFP37, ZIC4, ZKSCAN5,
ZKSCAN8, ZMYM5, ZNF155, ZNF197, ZNF221, ZNF222, ZNF224, ZNF234, ZNF254, ZNF276, ZNF277, ZNF3, ZNF337, ZNF391, ZNF460, ZNF480, ZNF518A, ZNF576, ZNF614, ZNF639, ZNF669, ZNF79, ZNF839, ZNF84, ZSWIM1

Down-regulated or lower (300):
ABCA7, ACACA, ACKR5, ACTR8, ADAMTS13, ADCK2, ADRA1B, ADRB3, AGTR2, AKAP4, APC2, APEH, ARAP3, ARIH2, ARR3, ASIC2, ASIC4, B3GALT5, B3GNT4, B9D1, BET1L, BTC, BTG4, BTN2A3P, BUB1,
C10orf95, C3orf36, CA5B, CA5BP1, CAD, CALR, CAMK2G, CAPN11, CASS4, CBARP, CBL, CCDC33, CCR4, CCRL2, CD86, CDC25C, CDKL5, CDX4, CFAP46, CFAP70, CFAP74, CHRNA6, CHRNB3, CIITA, CLCNKB,
CNKSR1, COIL, COL8A1, CORO7, COX10, CRH, CRISP1, CRYBA1, CRYGC, CST8, CSTF2, CXCR6, CYLC1, DAB1, DCAF4, DDX19A, DDX28, DELE1, DMAC2L, DNAH2, DNAH3, DNAI2, DNAJA3, DNAJC16, DNPEP,
DPF3, DRC3, DUSP21, EEF1A1, EFCAB11, EFCAB6, ELOA2, ELP6, ENG, EPHA1, ERCC8, ETFB, EXOC7, FAH, FAM120C, FAM66D, FAM86C1P, FCAR, FGF16, FGF23, FKBP8, FLJ11710, FNDC8, FOXC2, FRAS1,
GALR1, GART, GAS8-AS1, GML, GOLGA1, GP6, GPATCH4, GPR137, GPR31, GPR32, GPRASP3, GPSM3, GRIA3, GRIK3, GRIK4, GTPBP3, GUCA1B, HCLS1, HERC2P3, HES2, HFE, HHIPL2, HIVEP3, HOXD12, HOXD3,
HTR1D, IGHV5-78, IKBKE, IL1RAPL2, IL23A, IRGC, ITPK1, KANSL3, KCNC4, KIR2DL1, KIR2DL2, KIR2DL4, KIR2DL5A, KIR3DX1, KRT19P2, KRT38, KRTAP5-9, KXD1, LAMA1, LDHAL6B, LENEP, LIG3, LINC00474, LINC01963, LINC03124,
LMF2, LOC100128640, LOC100131532, LOC100507164, LOC57399, MBD2, MBD3, MC3R, MCM3AP, MED14, MIER2, MMP27, MTERF4, MTHFR, MTMR8, MTNR1B, MYCNOS, MYO19, MYO7A, NAA80, NCR1, NFU1, NLE1, NOL7, NOX5,
NPHS1, NR6A1, NSL1, NTN3, NTNG1, NUFIP1, OR10C1, OR2S2, OTUD7B, P2RX2, PAK4, PAPPA2, PART1, PAX2, PBRM1, PCDHGA9, PDK2, PGK2, PIGL, PIN1P1, PKDREJ, PLCB2, PLLP, PLPBP, PNO1,
POM121L9P, POU4F2, PPP1R3A, PPP2R5A, PRAMEF11, PRDM11, PRKACG, PRKAR2A, PRKCA, PSG11, PSPN, PTPRJ, QPCTL, RAB3D, RAP2B, RECK, RFX5, RIPOR1, RNF185, RPE, RPL21, RPL23A, RPL30, RPL32, RPL7A,
RPLP0, RPS10, RPS13, RPS15A, RPS18, RPS23, RPS3A, RPS4X, RRH, SARDH, SCIN, SCLY, SCN1A, SCN7A, SCNN1D, SCTR, SETD4, SH3BP2, SHC1, SIGLEC7, SIM2, SLC11A1, SLC13A4, SLC19A4P, SLC25A16,
SLC30A5, SLC35E2A, SLC39A9, SLC49A3, SLC66A3, SLC9A5, SMAD9, SMG6, SMIM2, SMPD2, SMYD5, SNCG, SSX7, ST8SIA2, STAG3L4, STARD8, STRN, SYDE1, SZRD1, TAAR2, TAAR5, TBKBP1, TBL2, TEDC2, TEX13B,
TGFB1, THAP11, TIGD6, TLL2, TMED10, TNK2, TRADD, TRAV8-3, TRIM48, TRMO, TRPM8, TRPV5, UBOX5, UMPS, USP16, USP29, UTP6, VARS1, VPS37A, ZBTB7B, ZNF205-AS1, ZNF280A, ZNF287, ZNRF4, ZSCAN32
